# SPB06189

Organism: Homo sapiens
Source: Enrichr library Proteomics Drug Atlas 2023
Set type: proteins whose abundance changes after treatment with a compound
Resource: https://www.nature.com/articles/s41587-022-01539-0

Up-regulated or higher (148):
- APOB (apolipoprotein B)
- SCD (stearoyl-CoA desaturase)
- IFITM3 (interferon induced transmembrane protein 3)
- CCDC66 (coiled-coil domain containing 66)
- TMEM128 (transmembrane protein 128)
- SGSH (N-sulfoglucosamine sulfohydrolase)
- LMAN2 (lectin, mannose binding 2)
- ALDOC (aldolase, fructose-bisphosphate C)
- PLPP2 (phospholipid phosphatase 2)
- MVD (mevalonate diphosphate decarboxylase)
- ACTN3 (actinin alpha 3)
- GRK6 (G protein-coupled receptor kinase 6)
- YBX3 (Y-box binding protein 3)
- IFIT1 (interferon induced protein with tetratricopeptide repeats 1)
- PLSCR3 (phospholipid scramblase 3)
- TMEM39A (transmembrane protein 39A)
- SYPL1 (synaptophysin like 1)
- ANKRD44 (ankyrin repeat domain 44)
- CPA4 (carboxypeptidase A4)
- FGFBP1 (fibroblast growth factor binding protein 1)
- SLC35F6 (solute carrier family 35 member F6)
- TIMP3 (TIMP metallopeptidase inhibitor 3)
- CMC1 (C-X9-C motif containing 1)
- TNFAIP3 (TNF alpha induced protein 3)
- ZMAT5 (zinc finger matrin-type 5)
- SPIDR (scaffold protein involved in DNA repair)
- SAYSD1 (SAYSVFN motif domain containing 1)
- NR4A2 (nuclear receptor subfamily 4 group A member 2)
- TNFAIP1 (TNF alpha induced protein 1)
- INAVA (innate immunity activator)
- SNRPF (small nuclear ribonucleoprotein polypeptide F)
- CHRAC1 (chromatin accessibility complex subunit 1)
- FTL (ferritin light chain)
- ULBP1 (UL16 binding protein 1)
- HGFAC (HGF activator)
- LYSMD3 (LysM domain containing 3)
- IGFBP3 (insulin like growth factor binding protein 3)
- ISG20 (interferon stimulated exonuclease gene 20)
- PLEKHA3 (pleckstrin homology domain containing A3)
- CNEP1R1 (CTD nuclear envelope phosphatase 1 regulatory subunit 1)
- TMEM41B (transmembrane protein 41B)
- SREBF2 (sterol regulatory element binding transcription factor 2)
- RNF149 (ring finger protein 149)
- PLPP3 (phospholipid phosphatase 3)
- SNAP91 (synaptosome associated protein 91)
- DUS4L (dihydrouridine synthase 4 like)
- TCEAL8 (transcription elongation factor A like 8)
- LMOD1 (leiomodin 1)
- ERCC6L2 (ERCC excision repair 6 like 2)
- SLC39A3 (solute carrier family 39 member 3)
- DDX60L (DExD/H-box 60 like)
- OBSL1 (obscurin like cytoskeletal adaptor 1)
- VMA21 (vacuolar ATPase assembly factor VMA21)
- TAX1BP1 (Tax1 binding protein 1)
- HSD17B7 (hydroxysteroid 17-beta dehydrogenase 7)
- TEAD2 (TEA domain transcription factor 2)
- PLD6 (phospholipase D family member 6)
- IDI1 (isopentenyl-diphosphate delta isomerase 1)
- RNF139 (ring finger protein 139)
- FEM1C (fem-1 homolog C)
- SLC49A4 (solute carrier family 49 member 4)
- H1-0 (H1.0 linker histone)
- SLC38A2 (solute carrier family 38 member 2)
- E2F7 (E2F transcription factor 7)
- BCORL1 (BCL6 corepressor like 1)
- FTH1 (ferritin heavy chain 1)
- P2RX4 (purinergic receptor P2X 4)
- NDFIP1 (Nedd4 family interacting protein 1)
- RAB5IF (RAB5 interacting factor)
- ENPP1 (ectonucleotide pyrophosphatase/phosphodiesterase 1)
- NIPSNAP3A (nipsnap homolog 3A)
- BAHCC1 (BAH domain and coiled-coil containing 1)
- RGL2 (ral guanine nucleotide dissociation stimulator like 2)
- PRELID1 (PRELI domain containing 1)
- SUPT7L (SPT7 like, STAGA complex subunit gamma)
- SLC41A2 (solute carrier family 41 member 2)
- HAL (histidine ammonia-lyase)
- TSPAN3 (tetraspanin 3)
- ZNF623 (zinc finger protein 623)
- ZFP36 (ZFP36 zinc finger CCCH-type)
- RNF166 (ring finger protein 166)
- GLRX (glutaredoxin)
- MPV17L2 (MPV17 mitochondrial inner membrane protein like 2)
- POTEE (POTE ankyrin domain family member E)
- PES1 (pescadillo ribosomal biogenesis factor 1)
- DEGS1 (delta 4-desaturase, sphingolipid 1)
- MSMO1 (methylsterol monooxygenase 1)
- FHL1 (four and a half LIM domains 1)
- CD63 (CD63 molecule)
- TLCD4 (TLC domain containing 4)
- ITM2B (integral membrane protein 2B)
- LSS (lanosterol synthase)
- CYP1A1 (cytochrome P450 family 1 subfamily A member 1)
- GALNS (galactosamine (N-acetyl)-6-sulfatase)
- ABCD1 (ATP binding cassette subfamily D member 1)
- PHYH (phytanoyl-CoA 2-hydroxylase)
- RNF130 (ring finger protein 130)
- TMEM59 (transmembrane protein 59)
- TIMM17A (translocase of inner mitochondrial membrane 17A)
- LIN7A (lin-7 cell polarity scaffold A)
- DNAH12 (dynein axonemal heavy chain 12)
- ARL5A (ARF like GTPase 5A)
- PCMTD1 (protein-L-isoaspartate (D-aspartate) O-methyltransferase domain containing 1)
- TTN (titin)
- PCSK9 (proprotein convertase subtilisin/kexin type 9)
- PAQR7 (progestin and adipoQ receptor family member 7)
- ITGAM (integrin subunit alpha M)
- COL14A1 (collagen type XIV alpha 1 chain)
- ZDHHC3 (zDHHC palmitoyltransferase 3)
- SLC67A1 (solute carrier family 67 member 1)
- UXT (ubiquitously expressed prefoldin like chaperone)
- TTC31 (tetratricopeptide repeat domain 31)
- TMEM160 (transmembrane protein 160)
- ALDH3B1 (aldehyde dehydrogenase 3 family member B1)
- SDHAF4 (succinate dehydrogenase complex assembly factor 4)
- CPEB2 (cytoplasmic polyadenylation element binding protein 2)
- NCOA4 (nuclear receptor coactivator 4)
- TP53 (tumor protein p53)
- ARHGAP17 (Rho GTPase activating protein 17)
- INHBA (inhibin subunit beta A)
- NADSYN1 (NAD synthetase 1)
- PIP (prolactin induced protein)
- TRIM2 (tripartite motif containing 2)
- PDE7A (phosphodiesterase 7A)
- NBR1 (NBR1 autophagy cargo receptor)
- TDG (thymine DNA glycosylase)
- KLHL27 (kelch like family member 27)
- DHCR7 (7-dehydrocholesterol reductase)
- TPPP (tubulin polymerization promoting protein)
- HSPA8 (heat shock protein family A (Hsp70) member 8)
- SH2B3 (SH2B adaptor protein 3)
- HMGCS1 (3-hydroxy-3-methylglutaryl-CoA synthase 1)
- NRBF2 (nuclear receptor binding factor 2)
- ZNF566 (zinc finger protein 566)
- AZGP1 (alpha-2-glycoprotein 1, zinc-binding)
- LEPROTL1 (leptin receptor overlapping transcript like 1)
- LMO4 (LIM domain only 4)
- ZCCHC24 (zinc finger CCHC-type containing 24)
- FDFT1 (farnesyl-diphosphate farnesyltransferase 1)
- CSRNP2 (cysteine and serine rich nuclear protein 2)
- CDKN1A (cyclin dependent kinase inhibitor 1A)
- RNF5 (ring finger protein 5)
- TRIB3 (tribbles pseudokinase 3)
- RWDD3 (RWD domain containing 3)
- ATP9A (ATPase phospholipid transporting 9A)
- ZNF302 (zinc finger protein 302)
- DOCK10 (dedicator of cytokinesis 10)
- RECK (reversion inducing cysteine rich protein with kazal motifs)

Down-regulated or lower (146):
- ABCD4 (ATP binding cassette subfamily D member 4)
- ABHD4 (abhydrolase domain containing 4, N-acyl phospholipase B)
- ABITRAM (actin binding transcription modulator)
- ACTBL2 (actin beta like 2)
- ACVR2A (activin A receptor type 2A)
- AGPAT2 (1-acylglycerol-3-phosphate O-acyltransferase 2)
- AGTRAP (angiotensin II receptor associated protein)
- ALKBH1 (alkB homolog 1, histone H2A dioxygenase)
- ANKRD36C (ankyrin repeat domain 36C)
- ANTKMT (adenine nucleotide translocase lysine methyltransferase)
- ARSK (arylsulfatase family member K)
- ASAH1 (N-acylsphingosine amidohydrolase 1)
- ATP5F1D (ATP synthase F1 subunit delta)
- ATXN7L3B (ataxin 7 like 3B)
- BCL2L12 (BCL2 like 12)
- BHMT (betaine--homocysteine S-methyltransferase)
- BRK1 (BRICK1 subunit of SCAR/WAVE actin nucleating complex)
- BTF3L4 (basic transcription factor 3 like 4)
- CAPN15 (calpain 15)
- CDCA3 (cell division cycle associated 3)
- CDK10 (cyclin dependent kinase 10)
- CDT1 (chromatin licensing and DNA replication factor 1)
- CHCHD1 (coiled-coil-helix-coiled-coil-helix domain containing 1)
- CISD3 (CDGSH iron sulfur domain 3)
- CMSS1 (cms1 ribosomal small subunit homolog)
- COMMD1 (copper metabolism domain containing 1)
- COX7A2 (cytochrome c oxidase subunit 7A2)
- DCBLD1 (discoidin, CUB and LCCL domain containing 1)
- DDT (D-dopachrome tautomerase)
- DPYD (dihydropyrimidine dehydrogenase)
- DPYSL4 (dihydropyrimidinase like 4)
- DST (dystonin)
- EIF2B4 (eukaryotic translation initiation factor 2B subunit delta)
- EIF4EBP1 (eukaryotic translation initiation factor 4E binding protein 1)
- ELOB (elongin B)
- ENTPD4 (ectonucleoside triphosphate diphosphohydrolase 4)
- EPC1 (enhancer of polycomb 1)
- FAM219A (family with sequence similarity 219 member A)
- FAM241B (family with sequence similarity 241 member B)
- FIS1 (fission, mitochondrial 1)
- FRMPD3 (FERM and PDZ domain containing 3)
- GALNT5 (polypeptide N-acetylgalactosaminyltransferase 5)
- GJC1 (gap junction protein gamma 1)
- GLRX5 (glutaredoxin 5)
- GOLIM4 (golgi integral membrane protein 4)
- GREB1 (growth regulating estrogen receptor binding 1)
- HFE (homeostatic iron regulator)
- HMGB2 (high mobility group box 2)
- HMGN4 (high mobility group nucleosomal binding domain 4)
- HMGN5 (high mobility group nucleosome binding domain 5)
- HRH1 (histamine receptor H1)
- IER2 (immediate early response 2)
- ILRUN (inflammation and lipid regulator with UBA-like and NBR1-like domains)
- IMMT (inner membrane mitochondrial protein)
- INVS (inversin)
- ISL2 (ISL LIM homeobox 2)
- JPT1 (Jupiter microtubule associated homolog 1)
- KCTD18 (potassium channel tetramerization domain containing 18)
- KSR1 (kinase suppressor of ras 1)
- LARP6 (La ribonucleoprotein 6, translational regulator)
- LGMN (legumain)
- LINS1 (lines homolog 1)
- LRFN1 (leucine rich repeat and fibronectin type III domain containing 1)
- MALSU1 (mitochondrial assembly of ribosomal large subunit 1)
- MAT1A (methionine adenosyltransferase 1A)
- MED19 (mediator complex subunit 19)
- MED28 (mediator complex subunit 28)
- MED29 (mediator complex subunit 29)
- MGMT (O-6-methylguanine-DNA methyltransferase)
- MRPL11 (mitochondrial ribosomal protein L11)
- MRPL12 (mitochondrial ribosomal protein L12)
- MRPL15 (mitochondrial ribosomal protein L15)
- MRPL22 (mitochondrial ribosomal protein L22)
- MRPL30 (mitochondrial ribosomal protein L30)
- MRPL37 (mitochondrial ribosomal protein L37)
- MRPL39 (mitochondrial ribosomal protein L39)
- MRPL41 (mitochondrial ribosomal protein L41)
- MRPL43 (mitochondrial ribosomal protein L43)
- MRPL51 (mitochondrial ribosomal protein L51)
- MRPS18A (mitochondrial ribosomal protein S18A)
- MT1E (metallothionein 1E)
- MT1X (metallothionein 1X)
- MT2A (metallothionein 2A)
- MYH13 (myosin heavy chain 13)
- NAAA (N-acylethanolamine acid amidase)
- NAGS (N-acetylglutamate synthase)
- NDUFB8 (NADH:ubiquinone oxidoreductase subunit B8)
- NDUFS8 (NADH:ubiquinone oxidoreductase core subunit S8)
- NFKBIL1 (NFKB inhibitor like 1)
- NHP2 (NHP2 ribonucleoprotein)
- NUTF2 (nuclear transport factor 2)
- OIP5 (Opa interacting protein 5)
- PAQR4 (progestin and adipoQ receptor family member 4)
- PDSS1 (decaprenyl diphosphate synthase subunit 1)
- PHLPP1 (PH domain and leucine rich repeat protein phosphatase 1)
- PLEKHA8 (pleckstrin homology domain containing A8)
- POFUT3 (protein O-fucosyltransferase 3)
- POLR2I (RNA polymerase II subunit I)
- PPP1R3D (protein phosphatase 1 regulatory subunit 3D)
- PPT1 (palmitoyl-protein thioesterase 1)
- PRDM4 (PR/SET domain 4)
- PSRC1 (proline and serine rich coiled-coil 1)
- RBBP4 (RB binding protein 4, chromatin remodeling factor)
- RCL1 (RNA terminal phosphate cyclase like 1)
- RPL26L1 (ribosomal protein L26 like 1)
- RPL30 (ribosomal protein L30)
- RPS4Y1 (ribosomal protein S4 Y-linked 1)
- RSAD1 (radical S-adenosyl methionine domain containing 1)
- SAXO6 (stabilizer of axonemal microtubules 6)
- SCNM1 (sodium channel modifier 1)
- SDHAF3 (succinate dehydrogenase complex assembly factor 3)
- SERBP1 (SERPINE1 mRNA binding protein 1)
- SH3BP2 (SH3 domain binding protein 2)
- SLC37A1 (solute carrier family 37 member 1)
- SLC38A12 (solute carrier family 38 member 12)
- SLC41A1 (solute carrier family 41 member 1)
- SLC44A1 (solute carrier family 44 member 1)
- SLC4A11 (solute carrier family 4 member 11)
- SMIM12 (small integral membrane protein 12)
- SMIM19 (small integral membrane protein 19)
- SYDE1 (synapse defective Rho GTPase activating protein 1)
- TEX9 (testis expressed 9)
- THEM4 (thioesterase superfamily member 4)
- TIMM10B (translocase of inner mitochondrial membrane 10B)
- TIMM8B (translocase of inner mitochondrial membrane 8 homolog B)
- TMCO6 (transmembrane and coiled-coil domains 6)
- TMEM106B (transmembrane protein 106B)
- TNFRSF21 (TNF receptor superfamily member 21)
- TPK1 (thiamin pyrophosphokinase 1)
- TPM4 (tropomyosin 4)
- TRIM9 (tripartite motif containing 9)
- TRMT112 (tRNA methyltransferase activator subunit 11-2)
- TSPAN31 (tetraspanin 31)
- UCK1 (uridine-cytidine kinase 1)
- USPL1 (ubiquitin specific peptidase like 1)
- VAV1 (vav guanine nucleotide exchange factor 1)
- WASHC3 (WASH complex subunit 3)
- XBP1 (X-box binding protein 1)
- ZBTB7B (zinc finger and BTB domain containing 7B)
- ZIC2 (Zic family zinc finger 2)
- ZMAT2 (zinc finger matrin-type 2)
- ZNF146 (zinc finger protein 146)
- ZNF317 (zinc finger protein 317)
- ZNF564 (zinc finger protein 564)
- ZNF670 (zinc finger protein 670)
- ZNF724 (zinc finger protein 724)
